Organism: Homo sapiens
Source: Harmonizome dataset LINCS L1000 CMAP Signatures of Differentially Expressed Genes for Small Molecules
Set type: small molecule perturbation
Association: gene-small molecule associations by differential expression of gene following small molecule perturbation
Measurement: gene expression by L1000 assay

Increased expression (87):
1060P11.3 ADM ALDOB ANPEP ARNT2 ASNS ATF3 BCL6 CASP1 CCL2 CCN1 CD44 CDC42EP3 CHIC2 CLIC4 CTBP2 DDIT3 DDIT4 DENND1B DEPP1 DUSP5 DUSP6 EMP1 ETS2 F2RL1
FBXL12 FOSB FOSL1 FOSL2 FRY GADD45A GADD45B GATA6 GBP1 GEM HLA-DQA1 HMOX1 HSPA6 ICAM1 IER3 IER5 IGFBP7 IGL JUN KLF4 KLF6 KLF9 LGALS4 MAFF MAP7
MBNL2 MCL1 MT1E MT1F MT1G MX1 NEFL NR4A1 NR4A2 NR4A3 NTRK2 PEA15 PHLDA2 PIK3CA PLAU PPP1R15A PRKACB PTGER4 PTX3 RELB RGCC RNASE1 RND3 SAT1 SCGB1D2
SCGB2A2 SERPINE1 SLC38A2 SLC6A8 SOD2 THBS1 TNFRSF12A TRDV3 TRIB1 TSC22D2 VEGFA VNN1

Decreased expression (51):
OXA1L, CYBA, PRDX1, GPX3, PCLAF, TMEM97, DHRS2, QPRT, PSMD10, HSPA1A, CCNB2, PRDX6, SERPINA3, RPL27A, AGT, ARMCX6, POLE2, MDK, TSPAN3, MAP2K6, SESN1, FGA, HSD17B4, ANXA6, ECI2,
TNNC1, TF, COCH, ABCB6, GLB1, DCXR, GOLGA8A, TMEM14A, DYNLT3, SLC26A2, MLEC, COL4A5, MREG, UCP2, NHERF1, ATP6V0E2, PTTG1, EIF5A, HAUS4, HSPA8, APOA2, RPS11, FGG, CCNG1, AHSG,
AK1

Gene list: BRD-A14178283_NP-004102_HEPG2_6.0_h_10.0_um
